Organism: Homo sapiens
Source: Harmonizome dataset LINCS L1000 CMAP Signatures of Differentially Expressed Genes for Small Molecules
Set type: small molecule perturbation
Association: gene-small molecule associations by differential expression of gene following small molecule perturbation
Measurement: gene expression by L1000 assay

Increased expression (185):
PNKP, MT1F, DUSP1, PELI1, PTX3, BIK, DUSP5, EPHA2, NEDD4L, PER1, EPRS1, SPRED2, KLF4, COL6A1, HSPA1A, APOBEC3B, MAFF, FOS, MSLN, HERPUD1, KLF6, JMJD6, EIF5, TENT5A, HCAR3,
JUN, CANX, IER2, EIF2AK3, ANKRD12, NR4A2, CTH, ATG101, IGHD, AKR1C2, ATF3, PAK1, PKD1P1, TGFBR2, ATP2B1, RCAN1, CEBPD, CXCR4, LYST, NFE2L2, LEF1, DDIT4, DLX2, SERTAD2, AZU1,
HSP90B1, BTG1, CCN1, RPS4Y1, FOSL2, ZFP36, OSMR, PRTN3, HSP90AA1, TGFBI, KLF2, SAT1, VEGFA, PHLDA1, KLF9, IFRD1, TGFA, JUNB, DDX3Y, TIMP3, MT1HL1, PLK2, KDM6B, SQSTM1, SPRY4,
SLC7A11, NAV3, SCD, RGS2, 1060P11.3, COL6A2, DDIT3, CLU, CDC42EP3, MCL1, TUBB2B, DNAJB1, SERPINH1, COTL1, MARCHF6, LIF, NR4A3, INSIG1, CHORDC1, HMGCS1, P4HA2, COL9A3, DNAJA1, TRIB3, FOSB,
ELANE, HSPA6, DUSP2, CHI3L1, FCGRT, CEMIP, MT1X, CSRP2, TBX3, DDAH1, HPCAL1, LDLR, TNFAIP2, CDKN1C, GADD45B, ARC, GEM, MVP, ST6GALNAC2, EGR3, STX1A, CLGN, NR4A1, PPARG, RRP12,
FOSL1, CCN2, SLIT2, SIK1, PPP1R15A, MSX1, RND3, TRIO, KDM5D, EIF1AY, TARS1, PLAUR, SOX9, CAPN2, CXCL8, ODC1, EGR1, JUND, DNAJB6, EPS8, SEL1L3, LPAR1, CHAC1, ZBTB20, TXNRD1,
SLC2A3, HMOX1, UGCG, HSPH1, PHLDA2, EZR, AUTS2, HSPD1, BHLHE40, FOXD1, IRS2, ADM, FN1, MT1M, IL6ST, DNAJB4, SOCS2, ALDH1A3, HSPA8, MT1G, DNAJB9, WARS1, ASNS, AKR1C1, ID2,
ACSL3, PDP1, RHOB, HBEGF, MIR22HG, TRIB1, HSPA5, RBP4, DACH1, FOXF1

Decreased expression (89):
- ARL6IP5 (ARF like GTPase 6 interacting protein 5)
- H4C3 (H4 clustered histone 3)
- BDH1 (3-hydroxybutyrate dehydrogenase 1)
- SOX4 (SRY-box transcription factor 4)
- CYP26B1 (cytochrome P450 family 26 subfamily B member 1)
- NTRK2 (neurotrophic receptor tyrosine kinase 2)
- RNASE1 (ribonuclease A family member 1, pancreatic)
- AHNAK2 (AHNAK nucleoprotein 2)
- ARHGDIB (Rho GDP dissociation inhibitor beta)
- TYROBP (transmembrane immune signaling adaptor TYROBP)
- NSL1 (NSL1 component of MIS12 kinetochore complex)
- TRIM29 (tripartite motif containing 29)
- PTGS1 (prostaglandin-endoperoxide synthase 1)
- IGSF3 (immunoglobulin superfamily member 3)
- GSPT2 (G1 to S phase transition 2)
- PLN (phospholamban)
- RRS1 (regulator of ribosome synthesis 1)
- SESN1 (sestrin 1)
- BNC2 (basonuclin zinc finger protein 2)
- NUP62 (nucleoporin 62)
- SH3BGRL (SH3 domain binding glutamate rich protein like)
- NFIB (nuclear factor I B)
- ENO1 (enolase 1)
- PLK1 (polo like kinase 1)
- NME4 (NME/NM23 nucleoside diphosphate kinase 4)
- CLCA4 (chloride channel accessory 4)
- DMD (dystrophin)
- CPE (carboxypeptidase E)
- CD58 (CD58 molecule)
- B3GNT1
- GEMIN2 (gem nuclear organelle associated protein 2)
- SLC39A8 (solute carrier family 39 member 8)
- PFN2 (profilin 2)
- MREG (melanoregulin)
- TGFBR3 (transforming growth factor beta receptor 3)
- JPT1 (Jupiter microtubule associated homolog 1)
- HLA-DQA1 (major histocompatibility complex, class II, DQ alpha 1)
- POLG2 (DNA polymerase gamma 2, accessory subunit)
- RPP38 (ribonuclease P/MRP subunit p38)
- ABLIM1 (actin binding LIM protein 1)
- MMP9 (matrix metallopeptidase 9)
- GINS1 (GINS complex subunit 1)
- CELSR2 (cadherin EGF LAG seven-pass G-type receptor 2)
- KRT6B (keratin 6B)
- DUOX2 (dual oxidase 2)
- MGP (matrix Gla protein)
- S100A9 (S100 calcium binding protein A9)
- ZNF185 (zinc finger protein 185 with LIM domain)
- SERPINB9 (serpin family B member 9)
- GATA3 (GATA binding protein 3)
- HOPX (HOP homeobox)
- NIPSNAP2 (nipsnap homolog 2)
- MYH10 (myosin heavy chain 10)
- POLR1C (RNA polymerase I and III subunit C)
- IMP3 (IMP U3 small nucleolar ribonucleoprotein 3)
- SRC (SRC proto-oncogene, non-receptor tyrosine kinase)
- CILP (cartilage intermediate layer protein)
- GREM1 (gremlin 1, DAN family BMP antagonist)
- BHLHE41 (basic helix-loop-helix family member e41)
- TNFSF10 (TNF superfamily member 10)
- GRWD1 (glutamate rich WD repeat containing 1)
- SUV39H1 (SUV39H1 histone lysine methyltransferase)
- NPY1R (neuropeptide Y receptor Y1)
- H1-2 (H1.2 linker histone, cluster member)
- APP (amyloid beta precursor protein)
- MRPL15 (mitochondrial ribosomal protein L15)
- H2AX (H2A.X variant histone)
- FCGBP (Fc gamma binding protein)
- GJA1 (gap junction protein alpha 1)
- PDLIM3 (PDZ and LIM domain 3)
- PPP1R3C (protein phosphatase 1 regulatory subunit 3C)
- ESR1 (estrogen receptor 1)
- SULF1 (sulfatase 1)
- ZNF589 (zinc finger protein 589)
- COX11 (cytochrome c oxidase copper chaperone COX11)
- SEMA6A (semaphorin 6A)
- MGAT2 (alpha-1,6-mannosyl-glycoprotein 2-beta-N-acetylglucosaminyltransferase)
- CA12 (carbonic anhydrase 12)
- ZFP36L2 (ZFP36 like 2 zinc finger CCCH-type)
- SYNGR2 (synaptogyrin 2)
- NFKBIA (NFKB inhibitor alpha)
- ACTA2 (actin alpha 2, smooth muscle)
- HMGN3 (high mobility group nucleosomal binding domain 3)
- HPGD (15-hydroxyprostaglandin dehydrogenase)
- KRT15 (keratin 15)
- NAT1 (N-acetyltransferase 1)
- PTGER4 (prostaglandin E receptor 4)
- RIOX1 (ribosomal oxygenase 1)
- CTSC (cathepsin C)

Gene list: BRD-K92317137_-666_MCF7_6.0_h_10.0_um
